Compound: gelsemine
Species: Homo sapiens
Database: DSigDB
Evidence: expression signature from Connectivity Map microarrays

Up in PC3 cells (1):
- APP (amyloid beta precursor protein)
